SRPRA
Homo sapiens, CM4AI KOLF21J CRISPRi Gene Perturbation Atlas, Harmonizome

Up-regulated genes (69):
ADAMTSL3, AK2, ARHGEF10L, ARHGEF25, ARSD, BCDIN3D, BRINP2, CASP8, CEP83, CLDN1, COL5A2, COLQ, DEF6, DHRS12, DMTF1, DNAJC18, E2F2, EME1, F12, FBXO31, FRMPD3, GLDN, GNAZ, GPR156, H2BC15,
HSF5, KIAA0753, KLHDC8B, LGALS9, LRFN1, LZTS2, MBLAC2, MPV17L, MTHFS, MX1, MYCL, MYPOP, NAAA, NCOA4, NDUFB11, NECAB1, NOP9, NUDT14, PDE4A, PDZK1, PIP4K2C, PLAAT1, PLPPR2, PPARA, PROSER2,
PYGO2, RAB42, RAD1, SACK1E, SERHL2, SLC5A10, SMN2, TMEM160, TMEM255B, TPGS1, TSEN34, UNC93B1, VEGFA, WDR83, WTIP, ZNF213, ZNF416, ZNRF3, ZSCAN20
